CPC013 PC3 24H-s1022-10.0
Homo sapiens, Enrichr library LINCS L1000 Chem Pert

Set type: genes differentially expressed after treatment with a drug or compound
Resource: https://clue.io/

Up-regulated or higher (13):
DDR2, FDFT1, KIF14, CTTN, COMMD4, INTS3, SMARCA4, CASP6, POP4, HDAC6, FBXO11, PCMT1, OXA1L

Down-regulated or lower (13):
- ARMH3 (armadillo like helical domain containing 3)
- ASB4 (ankyrin repeat and SOCS box containing 4)
- BZW1 (basic leucine zipper and W2 domains 1)
- CACYBP (calcyclin binding protein)
- CCL8 (C-C motif chemokine ligand 8)
- GRN (granulin precursor)
- IFNA2 (interferon alpha 2)
- IL16 (interleukin 16)
- IPO7 (importin 7)
- KCNJ12 (potassium inwardly rectifying channel subfamily J member 12)
- NR3C1 (nuclear receptor subfamily 3 group C member 1)
- PLXNA1 (plexin A1)
- ZSCAN2 (zinc finger and SCAN domain containing 2)
